# LJP006 A375 24H-WYE-125132-0.12

Organism: Homo sapiens
Source: Enrichr library LINCS L1000 Chem Pert
Set type: genes differentially expressed after treatment with a drug or compound
Resource: https://clue.io/

Up-regulated or higher (89):
NPC1, TAF1D, YBX3, TFPI2, SLC39A14, KIZ, HDAC9, SULF1, CTSK, OGT, LETMD1, DNPH1, AHNAK2, SUPT3H, CSNK2A2, EFNA1, GOLGA8A, ANKRD36B, TPD52L1, C1RL, PAM, CXCL9, ERAP2, APOD, TIMM9,
TMEM135, MAP7, SLC25A6, KCNMA1, VPS51, SLC6A15, HMGA1, CHI3L1, DMAC2L, PDK4, TM4SF1, ITGA6, SNHG32, SERPINF1, SAT1, MAGEA3, MFAP5, GATAD1, HLA-DPA1, ISG20, CADPS2, RGS10, BEX4, CXCL10, RAB29,
CELF2, CCNB1IP1, CYBRD1, PLAU, BHLHE41, ATF3, MYC, KRT7, GPNMB, CST1, PDCD4, CAMK2N1, GRB7, NET1, RAP1GAP2, NPDC1, PLCB4, CAMLG, ZFAND1, MAGEA6, COL8A2, C2CD2, CD55, IGFBP6, ZNF277,
HERC6, HLA-DRA, RPL31, UTP14A, PDLIM4, PDZRN3, NOP53, MAFF, SQSTM1, TGFB1I1, CEBPB, IMPDH2, KCNN4, SLC38A1

Down-regulated or lower (67):
- ITM2C (integral membrane protein 2C)
- TUBG1 (tubulin gamma 1)
- PGK1 (phosphoglycerate kinase 1)
- CDC42 (cell division cycle 42)
- TUBB4B (tubulin beta 4B class IVb)
- HSPA8 (heat shock protein family A (Hsp70) member 8)
- CEACAM5 (CEA cell adhesion molecule 5)
- RBM47 (RNA binding motif protein 47)
- IGFBP2 (insulin like growth factor binding protein 2)
- DEFB1 (defensin beta 1)
- CCNA2 (cyclin A2)
- DDIT4 (DNA damage inducible transcript 4)
- PKM (pyruvate kinase M1/2)
- ALDOC (aldolase, fructose-bisphosphate C)
- PHTF2 (putative homeodomain transcription factor 2)
- PGAM1 (phosphoglycerate mutase 1)
- CDC25A (cell division cycle 25A)
- HSPA1A (heat shock protein family A (Hsp70) member 1A)
- PSMD1 (proteasome 26S subunit, non-ATPase 1)
- RRM2 (ribonucleotide reductase regulatory subunit M2)
- TF (transferrin)
- NT5DC2 (5'-nucleotidase domain containing 2)
- BPIFA1 (BPI fold containing family A member 1)
- TYMS (thymidylate synthetase)
- CTSZ (cathepsin Z)
- ITGAE (integrin subunit alpha E)
- ANXA6 (annexin A6)
- MCM10 (minichromosome maintenance 10 replication initiation factor)
- AURKA (aurora kinase A)
- IARS2 (isoleucyl-tRNA synthetase 2, mitochondrial)
- WFDC2 (WAP four-disulfide core domain 2)
- NAT1 (N-acetyltransferase 1)
- MYBL2 (MYB proto-oncogene like 2)
- TUBA4A (tubulin alpha 4a)
- LMNB1 (lamin B1)
- TRIP13 (thyroid hormone receptor interactor 13)
- MUC4 (mucin 4, cell surface associated)
- SNRNP25 (small nuclear ribonucleoprotein U11/U12 subunit 25)
- SRGN (serglycin)
- CA12 (carbonic anhydrase 12)
- MT1E (metallothionein 1E)
- RPN2 (ribophorin II)
- SKP2 (S-phase kinase associated protein 2)
- SFN (stratifin)
- FEN1 (flap structure-specific endonuclease 1)
- ENPP2 (ectonucleotide pyrophosphatase/phosphodiesterase 2)
- CCND3 (cyclin D3)
- FGFR3 (fibroblast growth factor receptor 3)
- POLE2 (DNA polymerase epsilon 2, accessory subunit)
- SLC16A3 (solute carrier family 16 member 3)
- HSPA5 (heat shock protein family A (Hsp70) member 5)
- MT1X (metallothionein 1X)
- TJP2 (tight junction protein 2)
- DTL (denticleless E3 ubiquitin protein ligase adapter)
- RMI1 (RecQ mediated genome instability 1)
- TMEM100 (transmembrane protein 100)
- RAD54B (RAD54 homolog B)
- PON2 (paraoxonase 2)
- LCP1 (lymphocyte cytosolic protein 1)
- CYB5A (cytochrome b5 type A)
- CLU (clusterin)
- S100A4 (S100 calcium binding protein A4)
- NFATC3 (nuclear factor of activated T cells 3)
- CSTA (cystatin A)
- PPP1R3C (protein phosphatase 1 regulatory subunit 3C)
- GINS1 (GINS complex subunit 1)
- PHGDH (phosphoglycerate dehydrogenase)
